Organism: Homo sapiens
Source: Harmonizome dataset Tahoe Therapeutics Tahoe 100M Perturbation Atlas
Set type: drug perturbation
Association: gene-drug perturbation associations by differential expression of gene following drug perturbation
Measurement: gene expression by RNA-seq

Increased expression (100):
- FAT1 (FAT atypical cadherin 1)
- TXNRD1 (thioredoxin reductase 1)
- EEF2 (eukaryotic translation elongation factor 2)
- NPM1 (nucleophosmin 1)
- SRRM2 (serine/arginine repetitive matrix 2)
- MUC13 (mucin 13, cell surface associated)
- RPL3 (ribosomal protein L3)
- ITGA6 (integrin subunit alpha 6)
- MX1 (MX dynamin like GTPase 1)
- MYH9 (myosin heavy chain 9)
- SPTBN1 (spectrin beta, non-erythrocytic 1)
- SLTM (SAFB like transcription modulator)
- CDC42BPA (CDC42 binding protein kinase alpha)
- PPFIBP1 (PPFIB scaffold protein 1)
- LOC105378220
- KTN1 (kinectin 1)
- MKI67 (marker of proliferation Ki-67)
- HNRNPA1 (heterogeneous nuclear ribonucleoprotein A1)
- HSPA9 (heat shock protein family A (Hsp70) member 9)
- TOP2A (DNA topoisomerase II alpha)
- PDZD8 (PDZ domain containing 8)
- PKP2 (plakophilin 2)
- HSP90AB1 (heat shock protein 90 alpha family class B member 1)
- RIMKLB (ribosomal modification protein rimK like family member B)
- PCBP2 (poly(rC) binding protein 2)
- SLC12A2 (solute carrier family 12 member 2)
- PTPRG (protein tyrosine phosphatase receptor type G)
- GAPDH (glyceraldehyde-3-phosphate dehydrogenase)
- EIF5 (eukaryotic translation initiation factor 5)
- TPM3 (tropomyosin 3)
- SFPQ (splicing factor proline and glutamine rich)
- DNAJC5 (DnaJ heat shock protein family (Hsp40) member C5)
- UGT1A6 (UDP glucuronosyltransferase family 1 member A6)
- ARL15 (ARF like GTPase 15)
- ITPR2 (inositol 1,4,5-trisphosphate receptor type 2)
- PCM1 (pericentriolar material 1)
- WWOX (WW domain containing oxidoreductase)
- DST (dystonin)
- CCNL1 (cyclin L1)
- CHD1 (chromodomain helicase DNA binding protein 1)
- FLNA (filamin A)
- WWC1 (WW and C2 domain containing 1)
- EIF3A (eukaryotic translation initiation factor 3 subunit A)
- KCNK1 (potassium two pore domain channel subfamily K member 1)
- PCDHB16 (protocadherin beta 16)
- HUWE1 (HECT, UBA and WWE domain containing E3 ubiquitin protein ligase 1)
- WARS1 (tryptophanyl-tRNA synthetase 1)
- KPNA4 (karyopherin subunit alpha 4)
- PHIP (PHIP subunit of CUL4-Ring ligase complex)
- NCKAP1 (NCK associated protein 1)
- EIF4G1 (eukaryotic translation initiation factor 4 gamma 1)
- VPS13C (vacuolar protein sorting 13 homolog C)
- EIF2AK2 (eukaryotic translation initiation factor 2 alpha kinase 2)
- LGR4 (leucine rich repeat containing G protein-coupled receptor 4)
- KIF5B (kinesin family member 5B)
- AHCYL2 (adenosylhomocysteinase like 2)
- UBE3A (ubiquitin protein ligase E3A)
- ARHGAP26 (Rho GTPase activating protein 26)
- CENPF (centromere protein F)
- WDFY3 (WD repeat and FYVE domain containing 3)
- ENO1 (enolase 1)
- ATP10B (ATPase phospholipid transporting 10B (putative))
- SET (SET nuclear proto-oncogene)
- AHR (aryl hydrocarbon receptor)
- RABGGTB (Rab geranylgeranyltransferase subunit beta)
- PLEKHA5 (pleckstrin homology domain containing A5)
- PSAT1 (phosphoserine aminotransferase 1)
- TRIP12 (thyroid hormone receptor interactor 12)
- DOCK5 (dedicator of cytokinesis 5)
- EIF4G2 (eukaryotic translation initiation factor 4 gamma 2)
- CALM2 (calmodulin 2)
- UBC (ubiquitin C)
- EIF4B (eukaryotic translation initiation factor 4B)
- PNN (pinin, desmosome associated protein)
- PPP3CA (protein phosphatase 3 catalytic subunit alpha)
- LRP6 (LDL receptor related protein 6)
- SPRED1 (sprouty related EVH1 domain containing 1)
- MT2A (metallothionein 2A)
- RNF43 (ring finger protein 43)
- TNRC18 (trinucleotide repeat containing 18)
- HNRNPDL (heterogeneous nuclear ribonucleoprotein D like)
- TLN2 (talin 2)
- AKAP12 (A-kinase anchoring protein 12)
- SIPA1L1 (signal induced proliferation associated 1 like 1)
- RPS3A (ribosomal protein S3A)
- ASPH (aspartate beta-hydroxylase)
- VPS13B (vacuolar protein sorting 13 homolog B)
- HNRNPM (heterogeneous nuclear ribonucleoprotein M)
- SLC7A11 (solute carrier family 7 member 11)
- SRRM1 (serine and arginine repetitive matrix 1)
- BCLAF1 (BCL2 associated transcription factor 1)
- TBK1 (TANK binding kinase 1)
- SLK (STE20 like kinase)
- EEA1 (early endosome antigen 1)
- PRKDC (protein kinase, DNA-activated, catalytic subunit)
- SAMD9 (sterile alpha motif domain containing 9)
- BCL2L1 (BCL2 like 1)
- GOLM1 (golgi membrane protein 1)
- USP47 (ubiquitin specific peptidase 47)
- OXSR1 (oxidative stress responsive kinase 1)

Decreased expression (100):
TPT1, RPLP1, GMDS, LMO7, CD55, RPL34, RPL35A, HSPA5, HSP90B1, RPLP0, ANXA2, TMSB10, RPS8, LAMB3, PTPRB, IL1RAPL1, RPL26, RPS24, F3, KLF5, ZSWIM6, EPS8, RPL31, TSPAN8, RPS23,
FRMD5, PALLD, INTS6, RPS6, SEC31A, PTPRK, MYO1E, RPS13, RPL27A, RABGEF1, PDLIM5, RPS25, RPS6KA5, HLA-B, RPS19, ACTN4, ZC3HAV1, RPS21, SLCO1B3-SLCO1B7, ZCCHC7, GPRC5A, NPSR1, VCL, EXT1, ARIH1,
HDLBP, BACE2, FNDC3B, ERO1A, MYH14, RPL9, TAS2R14, AGR2, MCU, RPL37, LDHA, RPL11, THSD4, TTC3, FBXO11, PTPRR, RPS20, FOXO3, AOPEP, RPL37A, MSI2, RPS16, RAB1A, RPL12, PTMA,
RRBP1, RPS29, PIK3AP1, RPL30, MORF4L2, LRRC23, SLC5A3, CATSPERB, FGD4, LARP1B, UBAP2, DENND1A, MON2, SLC9A1, PERP, S100A6, ANKHD1, RPL4, NT5C2, GNB1, LRRFIP1, RPL36, DDX17, PLAC8, CUX1

Set: Pyridoxine (hydrochloride)_LoVo
Pyridoxine (hydrochloride) perturbation in LoVo cell line (Tahoe Therapeutics)
